Organism: Homo sapiens
Source: CM4AI KOLF21J CRISPRi Gene Perturbation Atlas, Harmonizome

Up-regulated genes (250):
CLDN14, TRH, MED13, CES4A, VIT, INHBC, NXT2, PIK3R6, RIF1, CHADL, TCN1, AGO2, ATP13A4, PLCXD3, RNF39, CFAP74, ASGR2, CATIP, COL9A2, PRG4, FOSL2, BBS9, PIK3IP1, SHE, KPNA7,
CXCR6, PLA2G4D, OTOA, PCDHA13, STRC, CDKN2A, KRTAP5-11, OXLD1, SGCG, GPR83, GABRA4, ALPK2, GPR22, OTOP2, WNT16, DCHS1, FLYWCH1, CFAP61, CETP, GCNT3, TPBGL, ZNF446, MYG1, CLRN2, PGAM4,
KLK6, TMEM217, KL, CSDC2, CFHR4, PAX5, IP6K3, ATOH1, NDST4, H4C14, TERF2IP, EPC2, MARCOL, MBD3, PI4KA, LTBP2, CEBPG, CSTL1, SP5, PTGS2, CYP3A7, S1PR1, SLC25A6, EMCN, QRFP,
SRPK3, PLCB1, SH2D7, SLC39A5, LITAFD, SAMD11, PLA2G2D, VSTM2A, ENTPD8, TXNRD3, CD68, BLNK, FGF23, MYO19, MEIOSIN, TRIM21, SLC35D3, ITGAM, UBE2W, NGFR, PDE1B, DDX4, CANT1, MTCL1, PRAP1,
NXPH4, GREM1, SCIN, ITGA10, DYNLT4, SVEP1, BLOC1S2, DLGAP1, TSGA13, KATNA1, KIF4A, NTRK1, OR2J1, MIA, LCN12, TRPV5, TFF2, PRKN, HRCT1, TMEM132D, LMNTD2, FCER1G, DRC5, HNRNPA2B1, CYP2F1,
C20orf144, ABCC11, LAX1, CASP7, DQX1, PLIN1, DCAF12L2, C22orf42, OR52E5, GSTO1, COL20A1, FPR2, DUSP29, GATD3, MYO1A, PACS2, REP15, DHODH, DHX37, CXorf58, DCX, AKR1C2, DCST1, AIPL1, PRKAA1,
CIMIP4, CHM, COL19A1, ADGB, CNTN1, RGS7, LRRC4C, CRHBP, GLYATL1B, SPEF1, SH3GLB1, TIMM8A, C15orf62, OVOL3, AMIGO1, ABCA9, CABCOCO1, C22orf31, COL4A4, CAPSL, SLC19A3, CARMIL3, OR56A4, EPS8L1, CRH,
UBE2C, LMO1, ACY3, TMC3, CRB1, NLRP6, UBA7, ZC2HC1B, KCNK9, CTDP1, DEFB131B, SRMS, SPATS1, FBXO40, PLIN4, MYOC, PDP2, IL33, DLX4, ADRA2A, DDRGK1, LAMB4, OVOL1, PCDHA3, LPAR5,
ZSWIM7, CAPS, CDRT4, LCN9, SLC43A1, CD300LG, ESRRB, MMP12, NAV1, DPP8, SCN4B, EIF5A2, TRERF1, POU3F2, CHRNA10, CYP2J2, SCT, TMEM156, ITGBL1, GRM6, ZNF804B, AIF1L, ALDH3A1, ATP13A5, KNG1,
SLC39A13, MAGEB1, BTC, TTBK1, POGLUT3, LGALS2, DGAT1, ASCC3, DYNAP, MARCHF3, ISL1, LRRC24, SULT2A1, HEATR5B, CLEC1A, SPAM1, TBX20, HLF, CX3CL1, MSLN, TPCN1, FAM216B, CPZ, KRT81, APOD

Silenced gene: NBN
